Organism: Homo sapiens
Source: Harmonizome dataset Carcinogenome Chemical Perturbation Carcinogenicity Signatures
Set type: small molecule perturbation
Association: gene-small molecule perturbation associations by differential expression of gene following small molecule perturbation
Measurement: gene expression by L1000 assay

Increased expression (25):
STIMATE, NUDT9, P4HTM, NR1H2, MOK, ATP11B, CXCL2, HERC6, PPARG, CCNA1, ZFP36, DYRK3, SLC27A3, SSBP2, TIAM1, NMU, VGLL4, MMP1, NOSIP, SMARCD2, RPH3A, NLRP2B, DDX10, EMC8, RXYLT1

Decreased expression (27):
CNDP2, LDHD, CCNB2, CASP3, DNM1L, CDC25B, FASTKD5, UGDH, DNTTIP2, MRPS2, SLC35F2, PCNA, PPP2R5E, SUPV3L1, ZNF586, DUSP11, VDAC1, HYOU1, PAEP, PPP1R26, RANBP2, PMCH, OXA1L, RAI14, MIMS2,
MAP4K4, MAD2L1BP

Gene set: CRCGN010_HEPG2_24H:H18
chlorendic acid 1.24 um perturbation at 24 h in HEPG2 (Carcinogenome)
